# BRD-K18726304_-666_HEPG2_6.0_h_10.0_um

Organism: Homo sapiens
Source: Harmonizome dataset LINCS L1000 CMAP Signatures of Differentially Expressed Genes for Small Molecules
Set type: small molecule perturbation
Association: gene-small molecule associations by differential expression of gene following small molecule perturbation
Measurement: gene expression by L1000 assay

Increased expression (51):
- 1060P11.3
- ADA2 (adenosine deaminase 2)
- ANKRD10 (ankyrin repeat domain 10)
- ASPN (asporin)
- ATF5 (activating transcription factor 5)
- BAG3 (BAG cochaperone 3)
- BHLHE41 (basic helix-loop-helix family member e41)
- CCL18 (C-C motif chemokine ligand 18)
- CCL8 (C-C motif chemokine ligand 8)
- CD163 (CD163 molecule)
- CDC14B (cell division cycle 14B)
- CDKN1C (cyclin dependent kinase inhibitor 1C)
- CLCN3 (Cl-/H+ antiporter 3)
- CLDND1 (claudin domain containing 1)
- COL1A1 (collagen type I alpha 1 chain)
- CXCL12 (C-X-C motif chemokine ligand 12)
- DPYD (dihydropyrimidine dehydrogenase)
- EGR2 (early growth response 2)
- EGR3 (early growth response 3)
- F13A1 (coagulation factor XIII A chain)
- FCGR1BP (Fc gamma receptor Ib, pseudogene)
- FCGR2A (Fc gamma receptor IIa)
- GATA3 (GATA binding protein 3)
- GBP2 (guanylate binding protein 2)
- GLUL (glutamate-ammonia ligase)
- GOLM1 (golgi membrane protein 1)
- GRB7 (growth factor receptor bound protein 7)
- HPGD (15-hydroxyprostaglandin dehydrogenase)
- INPP1 (inositol polyphosphate-1-phosphatase)
- IPO13 (importin 13)
- IRS2 (insulin receptor substrate 2)
- ITM2A (integral membrane protein 2A)
- KLK6 (kallikrein related peptidase 6)
- MAFB (MAF bZIP transcription factor B)
- MAP7 (microtubule associated protein 7)
- MS4A4A (membrane spanning 4-domains A4A)
- PAN2 (poly(A) specific ribonuclease subunit PAN2)
- PLXNC1 (plexin C1)
- RBM47 (RNA binding motif protein 47)
- RRAGD (Ras related GTP binding D)
- S100A7 (S100 calcium binding protein A7)
- S100A8 (S100 calcium binding protein A8)
- SCPEP1 (serine carboxypeptidase 1)
- SEC14L1 (SEC14 like lipid binding 1)
- ST7 (suppression of tumorigenicity 7)
- TIAM1 (TIAM Rac1 associated GEF 1)
- TMT1A (thiol methyltransferase 1A)
- TNFSF10 (TNF superfamily member 10)
- TRAF3IP3 (TRAF3 interacting protein 3)
- TSPAN7 (tetraspanin 7)
- VCAN (versican)

Decreased expression (48):
ACTN1 ANXA3 APBB2 ASL ATP2A3 ATP6V0E1 AUTS2 AXIN1 AZU1 CALD1 CAMKK2 CCND1 CD24 CDC42 CDCA4 CEBPA CFLAR CHMP6 CTSG CXCL1 CXCL5 CXCL8 CYP4B1 DEFA4 DNM1L
ELANE FRZB HSPA8 ID1 IGL IL7R LPL LYZ MCAM PIK3R1 PRAME PTP4A3 RBP4 SCAND1 SDC2 SLC25A14 SLC4A7 SLC7A11 SOX4 SRSF3 THBS1 TXNDC9 ZNF586
